Set: Ponatinib_NCI-H2122
Species: Homo sapiens
Database: Harmonizome dataset Tahoe Therapeutics Tahoe 100M Perturbation Atlas
Description: Ponatinib perturbation in NCI-H2122 cell line (Tahoe Therapeutics)
Set type: drug perturbation
Association: gene-drug perturbation associations by differential expression of gene following drug perturbation
Measurement: gene expression by RNA-seq

Increased expression (100):
- PDE4D (phosphodiesterase 4D)
- IGF2 (insulin like growth factor 2)
- PABPC1 (poly(A) binding protein cytoplasmic 1)
- MYH9 (myosin heavy chain 9)
- VIM (vimentin)
- KCNMA1 (potassium calcium-activated channel subfamily M alpha 1)
- TPD52 (tumor protein D52)
- PTK2 (protein tyrosine kinase 2)
- HSP90AB1 (heat shock protein 90 alpha family class B member 1)
- FNIP1 (folliculin interacting protein 1)
- ACTG1 (actin gamma 1)
- GARS1 (glycyl-tRNA synthetase 1)
- RPS6 (ribosomal protein S6)
- SERPINE1 (serpin family E member 1)
- FAT1 (FAT atypical cadherin 1)
- NCOA3 (nuclear receptor coactivator 3)
- SPATS2L (spermatogenesis associated serine rich 2 like)
- MBNL2 (muscleblind like splicing regulator 2)
- POLR2A (RNA polymerase II subunit A)
- SBF2 (SET binding factor 2)
- RPS16 (ribosomal protein S16)
- IGFBP3 (insulin like growth factor binding protein 3)
- USP47 (ubiquitin specific peptidase 47)
- RPS8 (ribosomal protein S8)
- TRIO (trio Rho guanine nucleotide exchange factor)
- TCF7L2 (transcription factor 7 like 2)
- RAB2A (RAB2A, member RAS oncogene family)
- RAB7A (RAB7A, member RAS oncogene family)
- GPC6 (glypican 6)
- DST (dystonin)
- FOXP1 (forkhead box P1)
- SRPK2 (SRSF protein kinase 2)
- HMGA1 (high mobility group AT-hook 1)
- COG5 (component of oligomeric golgi complex 5)
- PPP2R5E (protein phosphatase 2 regulatory subunit B'epsilon)
- SLC38A2 (solute carrier family 38 member 2)
- LRBA (LPS responsive beige-like anchor protein)
- ITGB1 (integrin subunit beta 1)
- ARFGEF2 (ARF guanine nucleotide exchange factor 2)
- PDE8A (phosphodiesterase 8A)
- ATXN1 (ataxin 1)
- KCMF1 (potassium channel modulatory factor 1)
- CALU (calumenin)
- RPL26 (ribosomal protein L26)
- JMJD1C (jumonji domain containing 1C)
- PDLIM5 (PDZ and LIM domain 5)
- PHF3 (PHD finger protein 3)
- FTH1 (ferritin heavy chain 1)
- SPARC (secreted protein acidic and cysteine rich)
- GNPDA1 (glucosamine-6-phosphate deaminase 1)
- CTNND1 (catenin delta 1)
- CCNY (cyclin Y)
- SIPA1L3 (signal induced proliferation associated 1 like 3)
- LDHA (lactate dehydrogenase A)
- TPM4 (tropomyosin 4)
- TGFBI (transforming growth factor beta induced)
- RB1CC1 (RB1 inducible coiled-coil 1)
- COL1A2 (collagen type I alpha 2 chain)
- SPTBN1 (spectrin beta, non-erythrocytic 1)
- EEF1G (eukaryotic translation elongation factor 1 gamma)
- SERPINE2 (serpin family E member 2)
- NCOR1 (nuclear receptor corepressor 1)
- PPP3CA (protein phosphatase 3 catalytic subunit alpha)
- RPS3 (ribosomal protein S3)
- EEF2 (eukaryotic translation elongation factor 2)
- NAP1L1 (nucleosome assembly protein 1 like 1)
- PIBF1 (progesterone immunomodulatory binding factor 1)
- HUWE1 (HECT, UBA and WWE domain containing E3 ubiquitin protein ligase 1)
- ADAM10 (ADAM metallopeptidase domain 10)
- BRWD1 (bromodomain and WD repeat domain containing 1)
- KDM3A (lysine demethylase 3A)
- ELL2 (elongation factor for RNA polymerase II 2)
- UBE2E2 (ubiquitin conjugating enzyme E2 E2)
- RPS12 (ribosomal protein S12)
- PRELID2 (PRELI domain containing 2)
- PLCB1 (phospholipase C beta 1)
- EGFR (epidermal growth factor receptor)
- GLG1 (golgi glycoprotein 1)
- RPL23 (ribosomal protein L23)
- GPBP1 (GC-rich promoter binding protein 1)
- PSD3 (pleckstrin and Sec7 domain containing 3)
- RHOBTB3 (Rho related BTB domain containing 3)
- AKAP12 (A-kinase anchoring protein 12)
- KMT2E (lysine methyltransferase 2E (inactive))
- MAP4 (microtubule associated protein 4)
- MARCHF6 (membrane associated ring-CH-type finger 6)
- SERPINA1 (serpin family A member 1)
- MT2A (metallothionein 2A)
- NBAS (NBAS subunit of NRZ tethering complex)
- RPL35A (ribosomal protein L35a)
- TNS3 (tensin 3)
- PUM1 (pumilio RNA binding family member 1)
- ZFAND3 (zinc finger AN1-type containing 3)
- FTL (ferritin light chain)
- ZNF292 (zinc finger protein 292)
- ARB2A (ARB2 cotranscriptional regulator A)
- PTGES2 (prostaglandin E synthase 2)
- RICTOR (RPTOR independent companion of MTOR complex 2)
- BCLAF1 (BCL2 associated transcription factor 1)
- LPP (LIM domain containing preferred translocation partner in lipoma)

Decreased expression (100):
MGAT5, GRB10, HSP90B1, SAMD4A, LMO7, CEMIP, MYO1E, ITGA2, ERO1A, SEMA3C, NPEPPS, ATP2C2, PARD3, ATOSA, LAMB3, CEACAM5, ZC3HAV1, ABHD17C, PITPNC1, MUC16, INPP4B, AHNAK, MDM2, RSAD2, MAGI2,
B4GALT5, TMTC2, PTPN12, RCOR1, BRIP1, SAMD9, WARS1, MMAB, DOCK5, SEMA4B, DSCAM, CD55, GPRC5A, LAMC2, GBE1, KIAA1217, FNDC3A, ASPH, SLC24A3, RBM39, PPARD, GLS2, NIPBL, SVIL, MAML2,
MAML3, CTNNB1, ANKRD12, MAP4K4, PDIA3, ASH1L, ANTXR2, FNDC3B, PLAUR, TMEM87A, ZSWIM6, WASF2, SHB, GPCPD1, HOOK3, PKM, RIGI, ARHGAP21, INTS6, BZW1, SMURF2, IGF1R, HSPA5, GULP1, ITPR2,
DOCK4, OSMR, ARIH1, BNIP3L, ZMYM2, MAST4, AKAP9, SDC4, GFPT1, RBM47, ESYT2, AGFG1, DENND4A, TBC1D22A, CEACAM6, AGAP1, MXD1, FN1, VMP1, RAB11FIP1, HMBOX1, TXNIP, OGA, DTNA, HSP90AA1
